# procyclidine

Organism: Homo sapiens
Source: DSigDB
Evidence: expression signature from Connectivity Map microarrays

Down in MCF7 cells (2):
GINS4, ZNF652

Up in PC3 cells (6):
C8orf44-SGK3, DNAJB9, HERPUD1, HSPA5, SDF2L1, SGK3
